Gene list: BRD-K77392050
Species: Homo sapiens
Database: Harmonizome dataset LINCS L1000 CMAP Chemical Perturbation Consensus Signatures
Set type: small molecule perturbation
Association: gene-small molecule associations by differential expression of gene following small molecule perturbation
Measurement: gene expression by L1000 assay

Increased expression (190):
DNMBP, EMP3, PIGG, ENTREP3, ZNF609, NOLC1, ZNF385D, ITGB1, RXRG, ACSM3, TAPBPL, TPBG, MS4A2, KRT1, WWC3, NIBAN1, TRAM2, CAPN2, NUP205, COLGALT2, ECI2, AQR, RBM28, TMEM131, ARHGEF40,
MYLIP, NFX1, ARL4C, RTL8C, PPP1R11, DRD3, COL9A3, LRP5L, FCGRT, HYDIN, PARP4, STX2, RING1, LITAF, HARS2, ENAH, CNOT1, HMGA2, IGFBP6, ACO1, GRB10, INTS9, LYPLA2, HSPB1, C11orf21,
KRT37, PDCD11, ESRRB, PLCE1, APP, GLIPR1, ACLY, DPAGT1, FN3KRP, ZNF154, LDLRAP1, AP3B1, BMS1, ARHGAP25, MMS19, COL13A1, DDX27, DDX23, PI15, UBE2L3, TNS2, COPZ1, SPTBN5, GPR20, H2BC9,
UBR4, IL1RAPL1, NEK9, BEX3, TNPO3, GLCE, SLC39A2, SNTB2, CCND3, SALL1, ZNF638, SMARCAL1, SLC29A1, MOGS, KLRG1, SMAGP, TFPI2, XCR1, SRSF4, TEX261, ITPRID2, HNRNPA1, HAUS5, RAB36, EFEMP2,
RGS19, STAT6, CNPY2, REPIN1, NME4, KPNA6, HOXA2, ADGRE5, FNDC3B, FZD2, EXOSC10, TIMELESS, BARX1, MAP4K4, CMA1, FOXC2, TTLL5, MAPK14, ZNF395, SLC46A3, FOXD1, LARP4B, ZKSCAN3, IGF2R, FEZ2,
AQP3, ACACB, KIR2DL4, DXO, ABCG2, SLTM, MAGIX, SSH1, BCL2L10, CISD1, CYTL1, GDNF, PLSCR3, RET, ARMCX3, FOSL1, CXCL14, CHST11, AKR1D1, OR2F1, PPWD1, PDE6B, DCTD, MAN2A1, NOC3L,
ITPR3, RIPOR1, SEPTIN9, PUM1, TGFA, ARMCX2, IL11RA, NRSN2, HLA-C, PDLIM4, MAP2K6, PDE4C, ZNF767P, ARL2, COBL, SART3, DHX16, GNAT3, TCTN3, ZNF280A, CKAP4, TCN2, PGS1, IGFALS, UCK2,
SLC75A1, PDE8A, ERLIN1, GTF3C2, ARHGEF6, BCL2L13, LIMCH1, STK39, APTX, ATP5F1B, SH2B3, DYRK2, GNG12, ANGPTL7, MYEF2

Decreased expression (220):
GMNN, RAB2A, LAT2, TMEM106B, UBE2W, KRT23, ZC2HC1A, ZNF443, LRRC40, MGAT1, GTF3C5, CNOT6, ETS2, MAPK1IP1L, HACD2, CPNE3, ENTPD6, CEP15, HPRT1, PYGB, ATP2B2, DHPS, GCH1, MTDH, HSP90B2P,
RNF139, SCN2A, AOX1, COL10A1, NAA50, IZUMO4, RB1CC1, AKAP11, CYP3A5, PDLIM3, WASL, ENC1, MYT1L, VAPA, TDO2, MYOM1, SOS2, ITGB5, CACNA1D, SP4, ACTL6B, STAG3, GOLT1B, PLCB1, THBS1,
BCL7A, DKKL1, ARL8B, LOXL1, ZNF136, ALDH3A2, MIA3, PDLIM5, CSK, STK25, RNF6, MICU2, ALS2CL, AZIN1, HTR1E, CCNG2, OXCT1, SASH3, SYN1, DEDD, PMS2P5, IMPA1, RFK, TMEM9B, TMX1,
PSMG1, RMDN1, HPS5, SPAG1, PRMT2IP, SPTBN2, VPS4B, LYPLA1, DEAF1, MED6, UBQLN3, PLXNB1, THOC7, YJU2, LMTK2, THBS2, DAAM1, ZNF350, CGREF1, CACNG3, PSG4, PSMC6, PSMG2, SCN3B, COMP,
C21orf91, ACSL4, UBE2D1, CHMP1B, PASK, NUDT15, FRMPD4, ZCCHC10, AHR, ZNF200, TM4SF5, RCN2, MTMR6, AASDHPPT, TOP6BL, C1D, DCAF15, ABI1, OSBPL8, SEPHS2, OBI1, TNFRSF9, NOL4, CRB1, ZIM2,
MED4, LZTS3, KIF25, ICOS, CRNKL1, PIN1P1, ERH, GPNMB, FZR1, ZNF468, PCNA, CASP3, APOA1, SAR1B, DLGAP2, HCFC2, OLR1, SH2B2, VPS26A, CATSPERZ, KCND2, MISP, GYG1, SRPRB, PRND,
DOCK4, ADAMTS5, TMPRSS4, HPCAL4, BICDL1, PHF7, SNAP91, MUC5B, CTSD, ASIC2, SWAP70, MIR124-1HG, ZNF337, S100A14, PDCL, SERPINA5, SIM2, NDUFB7, ST6GALNAC5, SLC25A32, FMR1, MCM4, RAB8B, KIF3A, ZNF277,
PTBP2, NTM, TIPRL, PMS2P3, CCDC7, RAB5A, TFAM, SHC3, ZNF124, NUSAP1, RNF19B, CORT, TLL2, TMEM267, TRAPPC2, ZFAND1, DMAC2L, ELOC, TAF5L, CHTOP, COIL, DYRK1B, KLHL24, NFKBIB, ZNF195,
PCLO, LRRC8E, PIN1, SMCP, TSG101, GPR17, RNF31, CNIH1, PHLDA2, E2F1, CIRBP, ACTA2, ANAPC15, ADAP1, PPP1CB, SC5D, STK38L, AAK1, RAP1A, NDUFA5
